Organism: Homo sapiens
Source: Harmonizome dataset Tahoe Therapeutics Tahoe 100M Perturbation Atlas
Set type: drug perturbation
Association: gene-drug perturbation associations by differential expression of gene following drug perturbation
Measurement: gene expression by RNA-seq

Increased expression (100):
EFNA5, RPL4, GDA, RPS2, IMMP2L, GBE1, DOCK5, COL4A5, PRELID2, RBM39, RPS18, DST, RAD51B, TFPI, AKAP12, EIF1, SDK1, HSP90AA1, HDAC4, SAMD4A, EIF4H, NTN4, BCAR3, PHLDB2, ARHGAP29,
SLC39A8, RPS12, ANKRD12, YWHAG, FRY, NPM1, WDFY2, SRRM2, COL4A6, WWTR1, UACA, GPC6, PARP4, RBM25, AKAP9, SPIDR, TBC1D8, MMAB, NPAS2, GLCCI1, WWOX, KYNU, PNN, HLA-A, DHFR,
KCNMB4, DNAJC5, EXOC6B, TTC17, ZBTB41, VMP1, OSMR, ASCC3, MGST1, SHC1, FAM219A, SCFD1, TNFRSF19, ATXN1, SOCS6, RPL14, TANC2, KLF7, PABPN1, ST3GAL1, RPL26, ETS1, RPS15A, TFCP2, RAPH1,
STAT1, NRIP1, RPL17-C18orf32, SLC7A2, TPM3, RABGAP1L, INTS6, GPAT3, AUTS2, EZR, MKI67, TNRC6A, CD109, EGFR, WDR70, NFE2L1, BABAM2, SDC2, PDLIM5, KDM5C, CALM2, CAPRIN2, ITPR2, OGA, TBC1D5

Decreased expression (100):
FN1, GAPDH, HSPA5, HSP90B1, CD55, PDE3A, PDE4D, CXCL8, PLEKHA5, PSD3, CANX, TMSB10, SPOCK1, NAMPT, SEMA3A, TFPI2, PGK1, ZC3HAV1, IGFBP3, VIM, SPAG9, TM4SF1, PDIA3, LDHA, CDH11,
ELL2, DOCK4, PLCB1, CDH13, SOD2, P3H2, FTL, WARS1, P4HB, NCKAP5, S100A6, SCD, RGS2, UBC, PTMA, B2M, CYP1B1, STC1, NRCAM, PDE7B, TPT1, NHS, LAMA1, SLC7A11, NCOA7,
PDIA6, NUCKS1, MAP4K4, MAP7, BZW1, FNDC3B, MYOF, FNDC3A, P4HA1, SLC2A3, EIF4A1, ANTXR1, VDAC1, PHLDA1, LAMC1, MAML3, CSGALNACT1, PBX1, RPL19, TBXT, ASH1L, RPS23, S100A10, LMAN1, PALLD,
KMT2E, NR4A2, GNAS, LAMB1, SFTPA2, CTSL, IL6, ADGRD1, NDRG1, ATP1B3, MGAT5, UNC5D, PTPRM, WDR45B, RAB1A, PRKAR1A, PRKN, SCN3A, IFIT3, MCL1, CREB5, IFIH1, DGKD, TNFAIP3, USP3

Gene list: Nafamostat (mesylate)_NCI-H460
Nafamostat (mesylate) perturbation in NCI-H460 cell line (Tahoe Therapeutics)
